Gene set: CPC006 AGS 6H-mln4924-11.1
Species: Homo sapiens
Database: Enrichr library LINCS L1000 Chem Pert
Set type: genes differentially expressed after treatment with a drug or compound
Resource: https://clue.io/

Up-regulated or higher (137):
- AASS (aminoadipate-semialdehyde synthase)
- ABCA1 (ATP binding cassette subfamily A member 1)
- ACAA1 (acetyl-CoA acyltransferase 1)
- ACO2 (aconitase 2)
- ADH5 (alcohol dehydrogenase 5 (class III), chi polypeptide)
- AFDN-DT (AFDN divergent transcript)
- AFF1 (ALF transcription elongation factor 1)
- AGL (amylo-alpha-1,6-glucosidase and 4-alpha-glucanotransferase)
- AIF1 (allograft inflammatory factor 1)
- AKAP6 (A-kinase anchoring protein 6)
- AKR1B1 (aldo-keto reductase family 1 member B)
- ALDOB (aldolase, fructose-bisphosphate B)
- ANKRA2 (ankyrin repeat family A member 2)
- ANKRD12 (ankyrin repeat domain 12)
- ANO10 (anoctamin 10)
- ANXA11 (annexin A11)
- ANXA2P2 (annexin A2 pseudogene 2)
- AP2S1 (adaptor related protein complex 2 subunit sigma 1)
- ARHGAP33 (Rho GTPase activating protein 33)
- ARHGAP35 (Rho GTPase activating protein 35)
- ATP2A3 (ATPase sarcoplasmic/endoplasmic reticulum Ca2+ transporting 3)
- ATP6V1D (ATPase H+ transporting V1 subunit D)
- B3GALT1 (beta-1,3-galactosyltransferase 1)
- B9D2 (B9 domain containing 2)
- BABAM2 (BRISC and BRCA1 A complex member 2)
- BCKDK (branched chain keto acid dehydrogenase kinase)
- BCL2 (BCL2 apoptosis regulator)
- BIRC2 (baculoviral IAP repeat containing 2)
- BMP8A (bone morphogenetic protein 8a)
- BNC2 (basonuclin zinc finger protein 2)
- BZW1 (basic leucine zipper and W2 domains 1)
- C11orf71 (chromosome 11 open reading frame 71)
- CACNA1D (calcium voltage-gated channel subunit alpha1 D)
- CAPN10 (calpain 10)
- CASP1 (caspase 1)
- CCDC59 (coiled-coil domain containing 59)
- CCKAR (cholecystokinin A receptor)
- CD55 (CD55 molecule (Cromer blood group))
- CD81 (CD81 molecule)
- CD84 (CD84 molecule)
- CDHR1 (cadherin related family member 1)
- CDKN1C (cyclin dependent kinase inhibitor 1C)
- CEACAM21 (CEA cell adhesion molecule 21)
- CEP76 (centrosomal protein 76)
- CEP85 (centrosomal protein 85)
- CEP97 (centrosomal protein 97)
- CHMP1B (charged multivesicular body protein 1B)
- CHRNA9 (cholinergic receptor nicotinic alpha 9 subunit)
- CLN3 (CLN3 lysosomal/endosomal transmembrane protein, battenin)
- CMAS (cytidine monophosphate N-acetylneuraminic acid synthetase)
- COL10A1 (collagen type X alpha 1 chain)
- COL11A1 (collagen type XI alpha 1 chain)
- COL16A1 (collagen type XVI alpha 1 chain)
- COL2A1 (collagen type II alpha 1 chain)
- COLGALT2 (collagen beta(1-O)galactosyltransferase 2)
- CPD (carboxypeptidase D)
- CRBN (cereblon)
- CREB1 (cAMP responsive element binding protein 1)
- CUL5 (cullin 5)
- CYP1A2 (cytochrome P450 family 1 subfamily A member 2)
- DCAF11 (DDB1 and CUL4 associated factor 11)
- DICER1 (dicer 1, ribonuclease III)
- DNAH6 (dynein axonemal heavy chain 6)
- DNAH9 (dynein axonemal heavy chain 9)
- DTNA (dystrobrevin alpha)
- EDEM3 (ER degradation enhancing alpha-mannosidase like protein 3)
- EED (embryonic ectoderm development)
- EP300 (EP300 lysine acetyltransferase)
- EPHA3 (EPH receptor A3)
- EPS8L2 (EPS8 signaling adaptor L2)
- ERG (ETS transcription factor ERG)
- ERGIC3 (ERGIC and golgi 3)
- ERLIN1 (ER lipid raft associated 1)
- ESR1 (estrogen receptor 1)
- FAM149A (family with sequence similarity 149 member A)
- FOLH1 (folate hydrolase 1)
- FRZB (frizzled related protein)
- GTF2H2B (general transcription factor IIH subunit 2B (pseudogene))
- HAVCR1 (hepatitis A virus cellular receptor 1)
- HDC (histidine decarboxylase)
- HEBP1 (heme binding protein 1)
- HLF (HLF transcription factor, PAR bZIP family member)
- HLTF (helicase like transcription factor)
- HNF4A (hepatocyte nuclear factor 4 alpha)
- HNF4G (hepatocyte nuclear factor 4 gamma)
- HNRNPAB (heterogeneous nuclear ribonucleoprotein A/B)
- HSD17B11 (hydroxysteroid 17-beta dehydrogenase 11)
- HSPG2 (heparan sulfate proteoglycan 2)
- HSPH1 (heat shock protein family H (Hsp110) member 1)
- IFNA2 (interferon alpha 2)
- IQCH (IQ motif containing H)
- ITGA2 (integrin subunit alpha 2)
- ITGA2B (integrin subunit alpha 2b)
- ITGB3 (integrin subunit beta 3)
- ITGBL1 (integrin subunit beta like 1)
- KNL1 (kinetochore scaffold 1)
- KRT5 (keratin 5)
- LAMA3 (laminin subunit alpha 3)
- LOXL3 (lysyl oxidase like 3)
- LYRM1 (LYR motif containing 1)
- MMP1 (matrix metallopeptidase 1)
- MYLK (myosin light chain kinase)
- NR2F6 (nuclear receptor subfamily 2 group F member 6)
- NRIP2 (nuclear receptor interacting protein 2)
- NRIP3 (nuclear receptor interacting protein 3)
- NUDT7 (nudix hydrolase 7)
- OR10J1 (olfactory receptor family 10 subfamily J member 1)
- PCLAF (PCNA clamp associated factor)
- PHACTR1 (phosphatase and actin regulator 1)
- PLCE1 (phospholipase C epsilon 1)
- PNLIPRP2 (pancreatic lipase related protein 2 (gene/pseudogene))
- POLD4 (DNA polymerase delta 4, accessory subunit)
- PPARG (peroxisome proliferator activated receptor gamma)
- PPM1G (protein phosphatase, Mg2+/Mn2+ dependent 1G)
- PRCP (prolylcarboxypeptidase)
- PROS1 (protein S)
- PTK2B (protein tyrosine kinase 2 beta)
- PTPA (protein phosphatase 2 phosphatase activator)
- PTPN13 (protein tyrosine phosphatase non-receptor type 13)
- PUF60 (poly(U) binding splicing factor 60)
- RAB27A (RAB27A, member RAS oncogene family)
- RADX (RPA1 related single stranded DNA binding protein, X-linked)
- RARB (retinoic acid receptor beta)
- REEP5 (receptor accessory protein 5)
- RGS10 (regulator of G protein signaling 10)
- SH3BP5 (SH3 domain binding protein 5)
- ST3GAL6 (ST3 beta-galactoside alpha-2,3-sialyltransferase 6)
- SYNGR3 (synaptogyrin 3)
- TADA3 (transcriptional adaptor 3)
- TANK (TRAF family member associated NFKB activator)
- TBC1D1 (TBC1 domain family member 1)
- TM9SF1 (transmembrane 9 superfamily member 1)
- WASHC4 (WASH complex subunit 4)
- WFDC8 (WAP four-disulfide core domain 8)
- XPNPEP2 (X-prolyl aminopeptidase 2)
- ZBTB3 (zinc finger and BTB domain containing 3)
- ZNF407 (zinc finger protein 407)

Down-regulated or lower (52):
ABCA5, ABCA6, ADAM20, ADAMTS7, AIPL1, AKAP13, ANK1, ARHGEF2, ARID4A, BBS4, BEX4, BTN2A1, CALU, CBX1, CCDC88A, CDH9, CENPN, CHST3, CLCN6, CLDN18, DHRS12, DIDO1, DOCK9, DPY19L2P2, DPYD,
EI24, ENPP1, FAM184A, FERMT2, FLJ20712, FZD9, GAPDH, HCCS, HTRA1, IL16, ISL1, JADE2, KCNK10, KIF22, LRPAP1, MAGI1, NALF2, NRF1, NT5C, PSMG1, RAB11FIP2, RASGRP2, SEC63, SMIM7, TM4SF1,
UBR7, ZSWIM1
